Gene list: Amsacrine_SW 1088
Species: Homo sapiens
Database: Harmonizome dataset Tahoe Therapeutics Tahoe 100M Perturbation Atlas
Description: Amsacrine perturbation in SW 1088 cell line (Tahoe Therapeutics)
Set type: drug perturbation
Association: gene-drug perturbation associations by differential expression of gene following drug perturbation
Measurement: gene expression by RNA-seq

Increased expression (100):
- COL6A3 (collagen type VI alpha 3 chain)
- MACF1 (microtubule actin crosslinking factor 1)
- TRIO (trio Rho guanine nucleotide exchange factor)
- ERRFI1 (ERBB receptor feedback inhibitor 1)
- IGFBP3 (insulin like growth factor binding protein 3)
- MYH9 (myosin heavy chain 9)
- ELL2 (elongation factor for RNA polymerase II 2)
- EXT1 (exostosin glycosyltransferase 1)
- EGFR (epidermal growth factor receptor)
- HIPK2 (homeodomain interacting protein kinase 2)
- PLOD2 (procollagen-lysine,2-oxoglutarate 5-dioxygenase 2)
- HSP90AA1 (heat shock protein 90 alpha family class A member 1)
- MAP4K4 (mitogen-activated protein kinase kinase kinase kinase 4)
- HSP90AB1 (heat shock protein 90 alpha family class B member 1)
- ITGA2 (integrin subunit alpha 2)
- AGAP1 (ArfGAP with GTPase domain, ankyrin repeat and PH domain 1)
- HIF1A (hypoxia inducible factor 1 subunit alpha)
- PSD3 (pleckstrin and Sec7 domain containing 3)
- AHNAK (AHNAK nucleoprotein)
- NAMPT (nicotinamide phosphoribosyltransferase)
- FTH1 (ferritin heavy chain 1)
- FAM13A (family with sequence similarity 13 member A)
- GLIS3 (GLIS family zinc finger 3)
- AKAP12 (A-kinase anchoring protein 12)
- MICAL2 (microtubule associated monooxygenase, calponin and LIM domain containing 2)
- UBR5 (ubiquitin protein ligase E3 component n-recognin 5)
- KMT2E (lysine methyltransferase 2E (inactive))
- ZC3HAV1 (zinc finger CCCH-type containing, antiviral 1)
- NFAT5 (nuclear factor of activated T cells 5)
- MEF2A (myocyte enhancer factor 2A)
- HIP1 (huntingtin interacting protein 1)
- BNIP3L (BCL2 interacting protein 3 like)
- RUNX1 (RUNX family transcription factor 1)
- GSE1 (Gse1 coiled-coil protein)
- PAG1 (phosphoprotein membrane anchor with glycosphingolipid microdomains 1)
- SMAD3 (SMAD family member 3)
- ESYT2 (extended synaptotagmin 2)
- ARRDC3 (arrestin domain containing 3)
- RRBP1 (ribosome binding protein 1)
- VEGFA (vascular endothelial growth factor A)
- ZFAND3 (zinc finger AN1-type containing 3)
- STC2 (stanniocalcin 2)
- FNDC3B (fibronectin type III domain containing 3B)
- RICTOR (RPTOR independent companion of MTOR complex 2)
- ZNF638 (zinc finger protein 638)
- MED13L (mediator complex subunit 13L)
- BHLHE40 (basic helix-loop-helix family member e40)
- RPS6KA3 (ribosomal protein S6 kinase A3)
- DSCAM (DS cell adhesion molecule)
- PALM2AKAP2 (PALM2 and AKAP2 fusion)
- KIRREL1 (kirre like nephrin family adhesion molecule 1)
- GPCPD1 (glycerophosphocholine phosphodiesterase 1)
- ANKRD11 (ankyrin repeat domain 11)
- YWHAG (tyrosine 3-monooxygenase/tryptophan 5-monooxygenase activation protein gamma)
- HYCC1 (hyccin PI4KA lipid kinase complex subunit 1)
- CLMP (CXADR like cell adhesion molecule)
- JARID2 (jumonji and AT-rich interaction domain containing 2)
- SEPTIN9 (septin 9)
- SERPINE1 (serpin family E member 1)
- CAB39 (calcium binding protein 39)
- MAML2 (mastermind like transcriptional coactivator 2)
- ADM (adrenomedullin)
- CDK6 (cyclin dependent kinase 6)
- CD44 (CD44 molecule (IN blood group))
- WWOX (WW domain containing oxidoreductase)
- VEGFC (vascular endothelial growth factor C)
- ASAP1 (ArfGAP with SH3 domain, ankyrin repeat and PH domain 1)
- HSPA8 (heat shock protein family A (Hsp70) member 8)
- TANC2 (tetratricopeptide repeat, ankyrin repeat and coiled-coil containing 2)
- CANX (calnexin)
- PFKFB3 (6-phosphofructo-2-kinase/fructose-2,6-biphosphatase 3)
- SHB (SH2 domain containing adaptor protein B)
- RAB1A (RAB1A, member RAS oncogene family)
- AKT3 (AKT serine/threonine kinase 3)
- UBA6 (ubiquitin like modifier activating enzyme 6)
- ATP2B1 (ATPase plasma membrane Ca2+ transporting 1)
- GBE1 (1,4-alpha-glucan branching enzyme 1)
- RSRP1 (arginine and serine rich protein 1)
- TGFB1 (transforming growth factor beta 1)
- KYNU (kynureninase)
- DDIT4 (DNA damage inducible transcript 4)
- PIAS1 (protein inhibitor of activated STAT 1)
- RNF24 (ring finger protein 24)
- EEF1A1 (eukaryotic translation elongation factor 1 alpha 1)
- EP300 (EP300 lysine acetyltransferase)
- APP (amyloid beta precursor protein)
- ANXA5 (annexin A5)
- NR3C1 (nuclear receptor subfamily 3 group C member 1)
- CTNNA1 (catenin alpha 1)
- NEDD4L (NEDD4 like E3 ubiquitin protein ligase)
- MKLN1 (muskelin 1)
- OGA (O-GlcNAcase)
- NPAS2 (neuronal PAS domain protein 2)
- LNPK (lunapark, ER junction formation factor)
- SDK1 (sidekick cell adhesion molecule 1)
- RIN2 (Ras and Rab interactor 2)
- HSP90B1 (heat shock protein 90 beta family member 1)
- ANXA2 (annexin A2)
- PUM2 (pumilio RNA binding family member 2)
- JUN (Jun proto-oncogene, AP-1 transcription factor subunit)

Decreased expression (100):
- GAPDH (glyceraldehyde-3-phosphate dehydrogenase)
- HLA-B (major histocompatibility complex, class I, B)
- VIM (vimentin)
- TMSB10 (thymosin beta 10)
- MT2A (metallothionein 2A)
- TIMP3 (TIMP metallopeptidase inhibitor 3)
- SERPINE2 (serpin family E member 2)
- B2M (beta-2-microglobulin)
- TOP2A (DNA topoisomerase II alpha)
- POTEF (POTE ankyrin domain family member F)
- SPARC (secreted protein acidic and cysteine rich)
- TMEM158 (transmembrane protein 158)
- MT1X (metallothionein 1X)
- ARL6IP1 (ARL6 interacting reticulophagy regulator 1)
- COL1A2 (collagen type I alpha 2 chain)
- HSPA5 (heat shock protein family A (Hsp70) member 5)
- TFPI2 (tissue factor pathway inhibitor 2)
- CDH13 (cadherin 13)
- P4HA2 (prolyl 4-hydroxylase subunit alpha 2)
- NUCKS1 (nuclear casein kinase and cyclin dependent kinase substrate 1)
- TENT5A (terminal nucleotidyltransferase 5A)
- SEMA5A (semaphorin 5A)
- CENPE (centromere protein E)
- VCL (vinculin)
- PRSS23 (serine protease 23)
- CENPF (centromere protein F)
- HLA-A (major histocompatibility complex, class I, A)
- AKAP9 (A-kinase anchoring protein 9)
- HLA-C (major histocompatibility complex, class I, C)
- SDC4 (syndecan 4)
- ANLN (anillin, actin binding protein)
- IGFBP7 (insulin like growth factor binding protein 7)
- SND1 (staphylococcal nuclease and tudor domain containing 1)
- TUBA1B (tubulin alpha 1b)
- GARS1 (glycyl-tRNA synthetase 1)
- ACTG1 (actin gamma 1)
- PRELID2 (PRELI domain containing 2)
- TPX2 (TPX2 microtubule nucleation factor)
- S100A6 (S100 calcium binding protein A6)
- DIAPH3 (diaphanous related formin 3)
- UBE2C (ubiquitin conjugating enzyme E2 C)
- PLOD1 (procollagen-lysine,2-oxoglutarate 5-dioxygenase 1)
- PTN (pleiotrophin)
- HDLBP (high density lipoprotein binding protein)
- BSG (basigin (Ok blood group))
- SLC16A1 (solute carrier family 16 member 1)
- LGALS1 (galectin 1)
- PDIA5 (protein disulfide isomerase family A member 5)
- APOLD1 (apolipoprotein L domain containing 1)
- GNB2 (G protein subunit beta 2)
- NUCB2 (nucleobindin 2)
- USP48 (ubiquitin specific peptidase 48)
- ITCH (itchy E3 ubiquitin protein ligase)
- NSD3 (nuclear receptor binding SET domain protein 3)
- PTPN12 (protein tyrosine phosphatase non-receptor type 12)
- HJURP (Holliday junction recognition protein)
- MMP14 (matrix metallopeptidase 14)
- S100A9 (S100 calcium binding protein A9)
- LOXL2 (lysyl oxidase like 2)
- FNIP1 (folliculin interacting protein 1)
- RABGEF1 (RAB guanine nucleotide exchange factor 1)
- EGR1 (early growth response 1)
- SGO2 (shugoshin 2)
- ZNF644 (zinc finger protein 644)
- ANKIB1 (ankyrin repeat and IBR domain containing 1)
- SEMA3A (semaphorin 3A)
- LPP (LIM domain containing preferred translocation partner in lipoma)
- CALU (calumenin)
- PRR11 (proline rich 11)
- PALLD (palladin, cytoskeletal associated protein)
- SMC4 (structural maintenance of chromosomes 4)
- PDE4D (phosphodiesterase 4D)
- PTGES2 (prostaglandin E synthase 2)
- UBE3C (ubiquitin protein ligase E3C)
- KIF4A (kinesin family member 4A)
- P4HA1 (prolyl 4-hydroxylase subunit alpha 1)
- TPM2 (tropomyosin 2)
- WASF2 (WASP family member 2)
- SEM1 (SEM1 26S proteasome subunit)
- SCLT1 (sodium channel and clathrin linker 1)
- CD59 (CD59 molecule (CD59 blood group))
- PTTG1IP (PTTG1 interacting protein)
- CTSA (cathepsin A)
- F3 (coagulation factor III, tissue factor)
- ZCCHC7 (zinc finger CCHC-type containing 7)
- RPS3 (ribosomal protein S3)
- UMAD1 (UBAP1-MVB12-associated (UMA) domain containing 1)
- KIF20B (kinesin family member 20B)
- SLC4A7 (solute carrier family 4 member 7)
- COXFA4 (cytochrome c oxidase associated subunit FA4)
- BCL9L (BCL9 like)
- TPM4 (tropomyosin 4)
- SUCLG2 (succinate-CoA ligase GDP-forming subunit beta)
- DCAF7 (DDB1 and CUL4 associated factor 7)
- TUBB (tubulin beta class I)
- IFRD1 (interferon related developmental regulator 1)
- RTN3 (reticulon 3)
- FAM177A1 (family with sequence similarity 177 member A1)
- NOP58 (NOP58 ribonucleoprotein)
- ATG7 (autophagy related 7)
